Organism: Homo sapiens
Source: Enrichr library LINCS L1000 Chem Pert
Set type: genes differentially expressed after treatment with a drug or compound
Resource: https://clue.io/

Up-regulated or higher (119):
ABCC6, ACAA2, ADH7, ADRA1A, AFF1, AHNAK, AIMP2, AKR1B1, ALX3, AP1M2, AQP1, ARIH1, ARL4C, ATRAID, ATRX, ATXN10, BAIAP2, BCKDHB, BCR, BMP10, C1orf116, C1orf35, CASP1, CCDC170, CCL18,
CCND2, CD36, CDK10, CENPS, CEP104, CEP131, CEP57, CERS4, CIZ1, CLDN15, CLDN7, COPZ1, CTRB2, CTSS, CYP1B1, CYP2A6, CYP51A1, DNASE1L1, DTNB, ECEL1, EDA2R, EEA1, ELAC2, ELF5, EMC7,
EPOR, FAM149B1, GNA15, GYPB, H2BC4, HADHA, HEBP1, HLF, HLTF, HOXA10, HOXA11, HTR5A, IFNGR1, INKA2, ITGB2, IVD, KCNF1, KDM5A, KIF2C, LAMB4, LDB3, LMO4, LMX1B, LPAL2, MTMR8,
MYLK, NPC1, NR3C1, NR3C2, NUDT21, ODR4, OPRM1, P4HA2, PHKB, PIGB, POLR1HASP, PPARG, PPP1R12B, PPP1R14B, PPP2R5D, PRPF18, PTPN1, PXN, RAD50, RC3H2, RPN1, RREB1, SH3BP5, SLC14A2, SLC26A1,
SLC5A6, SYK, SZRD1, TAF1A, TMT1A, TNFRSF25, VIPAS39, XBP1, XPNPEP2, ZNF287, ZNF821, ZNF839, ZNF84, ZNF93, ZNHIT1, ZNRF4, ZP2, ZPBP, ZRSR2

Down-regulated or lower (160):
AASS, ABCC3, ABCG1, ACOX1, ACTB, ADAM2, ADAM5, ADCK2, ADCY1, ADD2, AICDA, AKAP13, AKTIP, ALDH3B1, AMD1, ANKRD12, ANXA2P2, APOOL, ARHGAP33, ASAH1, ASCL1, ATF4, ATN1, ATP2A2, ATP2A3,
ATP8A1, B3GALT1, B3GNT3, BAIAP2, BBLN, BLK, BNC2, BORA, BRCA2, BRD3OS, C14orf93, CACFD1, CALCRL, CALY, CAPRIN1, CASKIN2, CASP10, CCDC144A, CCDC91, CCL18, CCL8, CD40, CD58, CD81, CDC14A,
CDC16, CENPN, CEP97, CES3, CHN2, CIAPIN1, CLEC5A, CLN3, CLOCK, CLPP, CMKLR1, CNOT3, CNOT8, COPS8, CRB1, CSGALNACT2, CTRL, CWH43, DECR1, DGCR6L, DHX9, DIAPH2-AS1, DNAJC6, DPY19L1, DUSP3,
ELAVL4, EMX1, EP300, EPHA3, ERGIC3, FASTKD1, FERMT2, FLJ42627, FMO2, FN1, FOLH1, FUBP1, GFAP, GINS2, GJB3, GM2A, GNA11, GNAQ, GNG5, GPLD1, GRM1, HBB, HFE, IGFBP1, IGHA1,
IL1A, IL22RA1, IQGAP1, IQSEC3, KBTBD11, KCNMA1, KIAA0485, KIR3DX1, LAGE3, LBR, LRRC41, LSM14A, LSR, MAPK9, MAPKBP1, MBNL2, MELK, METTL4, MYL9, NAV2, NPHP4, NR2C2, NR2E1, NRIP2, NRIP3,
NRSN2, P3H2, PGGHG, PGM1, PLS1, PPFIBP2, PPIA, PREPL, PROS1, PSMA7, PSORS1C2, PTPN21, RENBP, RETREG2, RPAP1, RTN3, SYPL1, TAPBPL, TDRD3, TIMELESS, TM9SF3, TMCO1, TMEM109, TMEM97, TOPBP1,
TSPAN3, USP14, USP6NL, WASF3, ZNF132, ZNF586, ZWILCH, ZWINT, ZXDB, ZXDC

Gene set: CPC007 A549 24H-ncgc00183255-01-10.0
